# 3d DFNa

Organism: Rattus norvegicus
Source: Enrichr library TG GATES 2020
Set type: genes differentially expressed in rat or human cells and tissues after a compound
Resource: https://toxico.nibiohn.go.jp/english/

Genes (14):
Cdkn1a Elovl6 Gpr146 Hnrnpu Huwe1 Lancl1 LOC501038 Meox2 Pcdh18 Prdm10 Rtp4 Skida1 Tnfaip2 Tspyl4
